Organism: Homo sapiens
Source: Harmonizome dataset Carcinogenome Chemical Perturbation Carcinogenicity Signatures
Set type: small molecule perturbation
Association: gene-small molecule perturbation associations by differential expression of gene following small molecule perturbation
Measurement: gene expression by L1000 assay

Increased expression (35):
- DYRK3 (dual specificity tyrosine phosphorylation regulated kinase 3)
- MYLK (myosin light chain kinase)
- AGR2 (anterior gradient 2, protein disulphide isomerase family member)
- CNRIP1 (cannabinoid receptor interacting protein 1)
- MAPKAPK5 (MAPK activated protein kinase 5)
- ZNF586 (zinc finger protein 586)
- ZNF134 (zinc finger protein 134)
- CXCR4 (C-X-C motif chemokine receptor 4)
- ZNF551 (zinc finger protein 551)
- SATB1 (SATB homeobox 1)
- ZAP70 (zeta chain of T cell receptor associated protein kinase 70)
- BUD23 (BUD23 rRNA methyltransferase and ribosome maturation factor)
- LDLRAP1 (low density lipoprotein receptor adaptor protein 1)
- ZNF304 (zinc finger protein 304)
- S1PR1 (sphingosine-1-phosphate receptor 1)
- ITK (IL2 inducible T cell kinase)
- DHDDS (dehydrodolichyl diphosphate synthase subunit)
- TBX2 (T-box transcription factor 2)
- GPR183 (G protein-coupled receptor 183)
- GIMAP4 (GTPase, IMAP family member 4)
- TLCD3A (TLC domain containing 3A)
- ACAA1 (acetyl-CoA acyltransferase 1)
- FYB1 (FYN binding protein 1)
- CASP10 (caspase 10)
- VPS37B (VPS37B subunit of ESCRT-I)
- NUP43 (nucleoporin 43)
- ZNF14 (zinc finger protein 14)
- MERTK (MER proto-oncogene, tyrosine kinase)
- GADD45B (growth arrest and DNA damage inducible beta)
- ST3GAL5 (ST3 beta-galactoside alpha-2,3-sialyltransferase 5)
- TYW1 (tRNA-yW synthesizing protein 1 homolog)
- FPR1 (formyl peptide receptor 1)
- PDCL3 (phosducin like 3)
- APOO (apolipoprotein O)
- IFNAR2 (interferon alpha and beta receptor subunit 2)

Decreased expression (20):
- ITGAE (integrin subunit alpha E)
- TNIP1 (TNFAIP3 interacting protein 1)
- WASHC4 (WASH complex subunit 4)
- P2RX5 (purinergic receptor P2X 5)
- SUPV3L1 (Suv3 like RNA helicase)
- CD81 (CD81 molecule)
- RBM15B (RNA binding motif protein 15B)
- TENT4A (terminal nucleotidyltransferase 4A)
- IPO13 (importin 13)
- STAG3 (STAG3 cohesin complex component)
- GULP1 (GULP PTB domain containing engulfment adaptor 1)
- ARHGAP17 (Rho GTPase activating protein 17)
- CLCN6 (Cl-/H+ antiporter 6)
- ALDH7A1 (aldehyde dehydrogenase 7 family member A1)
- EIF4G1 (eukaryotic translation initiation factor 4 gamma 1)
- OTUB2 (OTU deubiquitinase, ubiquitin aldehyde binding 2)
- TBK1 (TANK binding kinase 1)
- MICAL3 (microtubule associated monooxygenase, calponin and LIM domain containing 3)
- AMOTL2 (angiomotin like 2)
- WASF1 (WASP family member 1)

Gene list: CRCGN015_MCF10A.WT.HP_24H:F13
benzoic acid, sodium 101.47 um perturbation at 24 h in MCF10A.WT.HP (Carcinogenome)
